Organism: Rattus norvegicus
Source: Enrichr library DrugMatrix
Set type: genes differentially expressed in rat or human cells and tissues after a compound
Resource: https://ntp.niehs.nih.gov/drugmatrix/

Up-regulated or higher (322):
Rpl10a, Ei24, Trap1, Abtb2, Sdcbp, Copa, Ctsc, Ubqln1, Adi1, Fah, Babam2, Prdx1, Stradb, Ugt2b15, Rnf139, Mrpl41, G3bp2, Ciapin1, Acaa2, Bet1, Ivd, Hspb3, Hoga1, Arl1, Copz1,
Selenop, Tat, Pdia3, Prdx4, Nr0b2, Fzd5, Mrpl30, Lamtor1, Crot, Pfdn1, Gclm, Zfp36, Nipsnap3a, Cideb, Chac1, Dram2, Fads1, Rnf10, Lyplal1, Cd14, Acsl4, Ugdh, Bckdk, Psma6, Apoe,
Rheb, Naxd, Cyb5a, Herpud1, Selenbp1, Gtf2b, Apcs, Nit1, Pgrmc2, Jun, Aph1a, Ywhah, Ndufb5, Rpl12, Akr7a3, Mrps14, Plrg1, Nupr1, Igfbp2, Reep6, Rpsa, Clpx, Mgst1, Hao2, Mgll,
Slc37a4, Ehhadh, Ccz1, Alad, Atrn, Rack1, Cyp3a23-3a1, Otc, Ppm1a, Maf1, Vps29, Atp5po, Apoa1, Cpt1a, Srsf5, Hnrnpf, Cpn1, Ppp2r1b, Psma4, Gstt3, Rcl1, Ppp1r3c, Prdx2, Ces1c, Txn1,
Snx5, Dhtkd1, Acadm, Upb1, Psma5, Ccs, Xylb, Gstm1, Gsta3, Kank1, Slc10a1, Btg2, Akr1d1, Gsta2, Tcea3, Rpl39, Abcc2, Ptgr1, P4hb, Tst, Wdr18, Rps6, Phb2, Tubb4b, Sod1, Pbld1,
Acaa1b, Ndufb11, Slc25a25, Hmgcs1, Copb2, Grpel1, Mrps12, Cbr4, Slc38a2, Cyp17a1, Acadl, Ldhd, Lgals8, Ibsp, Litaf, Plpp3, Nudt21, Abcb11, Pdk2, Hibadh, Gjb1, Hsd17b2, Napa, Immt, Col18a1,
Cyp2c6, Npm1, Sult1e1, Ddc, Cox7b, Psme2, Gnpnat1, Eef1b2, Agxt2, Mrpl9, Suclg1, Pnrc1, Mif, Psmg1, Pigr, Slc25a20, UGT1A6, Emc3, Pcsk6, Mrpl17, Dhrs1, Mat1a, Acox1, Cyp2a2, Mrpl15,
Adh4, Me1, Echs1, Shmt2, Atp5f1d, Fads2, Prodh2, Acat1, Mpc1, Acsl3, Osgin1, Nme1, Pon1, Plg, Rmnd5a, Wfdc2, Fahd1, Scarb1, Acsm2, Tent2, Ctbp1, G6pc1, Tram1, Rab11a, Hbp1,
Slc6a13, Galnt11, Rpl10, Fabp7, Ppm1b, Cth, Srrm2, Cp, Ube2b, Acsl1, Canx, Slc2a2, Kynu, Rnls, Slc22a1, Brd2, Serp1, Ptger3, Hprt1, Ap2m1, Akr1a1, Glyatl2, Gckr, Tpt1, Rps10,
RGD1564906, Adh1c, St3gal6, S100a16, Ugp2, Ubl4a, SULT1C1, Clk4, Dohh, Cebpa, Nipsnap1, Gk, Sdhd, Yipf5, Sft2d2, Ephx1, Aox1, Dio1, Cxxc5, Nfe2l2, Gmppa, Orm1, Ier2, Cul3, Cyp51,
Pccb, Fgf2, Klkb1, Hadhb, Acads, Cavin3, Apoa5, Pgrmc1, Gne, Creg1, LOC302085, Polg, Ca5a, Rps20, Cyp2e1, Pklr, Slc40a1, Zfp36l1, Dpys, Nr1h4, Rnf128, Cdc42, Serpina7, Serpina3c, Mtarc2,
Apoa2, Copz2, Uxt, Amacr, Rab38, Cyp3a18, Afg3l2, Slco1a1, Bsg, Decr1, Gars1, Eif4ebp1, Cstb, Stau1, Vdac2, Psma1, Smad5, Gdf15, Ptgis, Fbp1, Ephx2, Fabp1, Pck1, Dnpep, Eef2,
Swi5, Macrod1, Fkbp1a, Cycs, Mrps16, Slc27a2, Lage3, Slc38a3, Sik1, Calm2, Hspe1, Wbp2, Rnh1, Ces1e, Fmo1, Hpn, Atp5pb, Sec22b, Ube2z, Ethe1, Sec11a

Down-regulated or lower (278):
Aadat, Acly, Acox2, Acp2, Acss2, Acta2, Acy1, Adhfe1, Adora3, Adss2, Adtrp, Auh, Akr1c14, Akt1, Alas2, Alb, Aldh3a2, Ammecr1l, Ang, Apoc1, As3mt, Asgr1, Asgr2, Atp5f1a, Atp5mc1,
Atp5mc3, Atp5mf, Atp6ap2, Avpr1a, Azgp1, Baat, Bach1, Banf1, Bckdhb, Bkgd, C13h1orf115, C1qa, C1qb, C1qc, C1s, C2, C3, C5l1, Ca3, Cbs, Ccdc126, Ccl6, Cd302, Cd74, Cdc50a,
Cdh17, Cdo1, Cfi, Chmp5, Chtopl1, Churc1, Clp1, Clta, Cmbl, Cops9, Cpb2, Creld2, Csrp1, Cxcl12, Cyp1a2, Cyp2c11, Cyp2c22, Cyp2f4, Cyp4f6, Cyp7a1, Dapk1, Dcxr, Ddx6, Dgat2, Dnajc3,
Uox, Dstn, Dynlt3, Ebp, Ece1, Echdc2, Ehd1, Eif5, Enpep, Enpp3, Ergic1, Esd, Etfb, F10, F5, Fasn, Fcna, Fetub, Fez2, Ftcd, Fth1, Gabarap, Gamt, Gbe1, Gc,
Gchfr, Gda, Ghdc, Glod5, Glul, Gnmt, Gsap, Hadh, Hmga2, Hnrnpm, Hp, Hrg, Hsd17b10, Hsd17b6, HSD3B, Hspa5, Hspa8, Icam1, Igfbp3, Inhbe, Inmt, Insig2, Isca2, Itih3, Itih4,
Itm2c, Kat2b, Kdelr2, Khk, Pnp, Lcat, Ldha, Ldhal1, Lipc, LOC120101643, LOC685548, Lrp1, Lsr, Manf, Map2k5, Mbl1, Mdh2, Med1, Mgat4b, Mpnd, Mrpl18, Mrpl53, Mrps33, Mrps5, Msmo1,
Msrb1, Mtarc1, Mtss1, Mvd, Ndfip1, Ndufa3, Ndufa5, Ndufs2, Nfib, Nherf1, Nit2, Nlgn2, Notch2, Npc2, Nptxr, Nrep, Nsdhl, Nudt4, Oas1k, Os9, Ostf1, Pabir1, Papss2, Park7, Pecr,
Pfkfb1, Pgk1, Phlda3, Plbd1, Pmvk, Pon2, Popdc2, Ppa1, Prelid1, Prodh1, Prph, Psma2, Psmb4, Psmb7, Psme1, Pts, Pttg1ip, Pxmp2, Pyroxd2, Qprt, Rarres2, Rbis, Rbp1, Retsat, RGD1309362,
RGD1565157, Rnase4, Rpl23, Rpl35a, Rpl6, Rps11, Rps17, Rps8, Sar1b, Sc5d, Scp2, Sdhb, Selenof, Sephs2, Serbp1, Serpina10, Serpina3m, Serpina3n, Serpind1, Serping1, Sert1, Shfl, Slc25a30, Slco2b1, Smim14,
Smpd1, Snw1, Sorbs1, Sparc, Spcs3, Spp2, Sqor, Srd5a1, Ssx2ip, Stac3, Stard10, Stat2, Stat3, Sult1a1, Sult2a1, Sumo3, Tacr1, Tagln2, Tcp1, Tfrc, Tgoln2, Timm13, Tmed7, Tmed9, Tmem134,
Tmem150a, Tmem176a, Tmem205, Tmem256, Tmem50a, Trak1, Trim5, Tsc22d1, Tsku, Tspan31, Ttc13, Ttn, Txnip, Tyrobp, Uba2, Ubl3, Uqcrh, Urah, Use1, Usp18, Usp33, Vdac3, Vkorc1, Vps51, Vtn,
Ybx3, Zc3h15-ps3, Zfhx4

Gene list: Ticrynafen-570 mg/kg in CMC-Rat-Liver-3d
